Organism: Rattus norvegicus
Source: Enrichr library DrugMatrix
Set type: genes differentially expressed in rat or human cells and tissues after a compound
Resource: https://ntp.niehs.nih.gov/drugmatrix/

Up-regulated or higher (342):
Crym, Ndufb8, Rbp1, Cdc50a, Mif, Glrx3, Arl6ip5, Mrpl41, Rpsa, Hao2, Rpl39, Ube2v2, Cox8b, LOC302085, Mat2b, Mgp, Nae1, Paxx, Rps17, Fabp1, Umod, Hccs, Cdk1, Gbe1, Mrps25,
Snx2, Gadd45gip1, Pfdn5, Tpd52l2, Emc3, Trpm7, Nme2, C5h1orf210, Fmc1, Coq3, Skic8, Washc3, Btf3, Cstb, Urod, Pip4k2c, Cltrn, Scp2, S100a16, Col4a5, Uba2, Serf2, Ppp1cb, Polr2f, Decr1,
Cbr4, Tmem208, Zfp746, Acp3, Mob4, Thap4, Mdh2, Sub1, Pef1, Samm50, Bzw1, Rhoc, Dnajc15, Farsb, Bri3, Tbca, Atp6v1f, Tarbp2, Nap1l4, Tmem14c, Eif2s2, Grhpr, Gnpnat1, Kgd4, Pex39,
Bbs2, Cops9, Rps5, G3bp2, Hspe1, Dusp11, Ldhal1, Msrb1, Rab11a, Tmem205, Ucp1, Anxa1, Erlin1, Naxd, Mrps7, Commd6, Defb1, Bola1, Emc2, Hmgb1, Cdh1, Selenof, Hprt1, Gstp1, Wtap,
Cib1, Chrac1, Acadvl, Med21, Ppa1, Eif3g, C18h18orf32, Akr1b1, C5h1orf174, Cdo1, Pebp1, Timm8a1, Tmem223, Tgoln2, Luc7l2, Sult1e1, Sdf2l1, Krt7, Mcee, Ube2e2, Acadm, Rps6, Cavin2, Mgmt, Myh11,
Ypel3, Rpl35a, Rps10, Prodh2, Fbxo9, Habp4, Psmb4, Anapc11, Psmb7, Anpep, Ran, Serpina3c, Pfdn1, Ndufa10l1, Hspa8, Psmb3, Atp6v0b, Tmem11, Trap1, Khk, Gnmt, Smad5, Ppp1ca, Nedd8, Amfr,
Gsta2, Fabp4, Ntmt1, Dcxr, Emcn, Itm2c, Ltap1, Rpl23, Tmem50a, Ndufb11, Rps20, Rsl1d1, Selenoh, Dao, Rps3a, Plaat3, Rpl10, Higd2a, Churc1, Scoc, Hadhb, Gsta3, Mrpl9, Timm10, Ppp1r36,
Calm2, Iah1, Wfdc2, Dusp7, Dnaja2, Lage3, Sod1, Sult1c2a, Rpl32, Eef1b2, G0s2, Pgcka1, Ndufs2, Acsm2, Timm13, Gprc5c, Gpx8, Selenow, Mrpl18, Ilk, Nupr1, Mrps33, Timp2, LOC690109, Alb,
Rarres2, Timm21, Psmd6, Mcrip2, Ppie, Ndufb7, Rps19, Echdc2, Vps29, Aspa, Lyz2, C1h11orf58, Ciao2a, Eif2s1, Sert1, Psmb10, Yipf1, Cxcl12, Sertad1, Uqcrc2, Snn, Cmbl, Use1, Pdcd2, Mrpl28,
Nat8f3, Sar1b, Uqcc2, Mrps23, Ubl3, Fasn, Tpt1, Polr2g, Taf11, Uqcrh, Manf, Mpc1, Pdcd6ip, Naxe, Tfam, Pnpt1, Rpl13a, Npc2, Sparcl1, Cox7b, Acaa2, Atp6v0e2, Fuca1, Rpl6, Grpel1,
Mrpl53, Lamtor2, Pet100, Rnls, Memo1, Tmem256, Rab5if, Psma2, Psma6, Lgals1, Nfe2l2, Pnrc2, Nit2, Eif4e, Ubxn6, Mtarc2, Kdelr2, Ncbp1, S100a4, RGD1561181, Lrrc42, Trappc6a, Ndufs6, Slc25a4, Eif3h,
Zfyve21, Hacl1, Cisd1, Yipf5, Nubp1, Plpbp, Rbis, Mrpl32, Mmp14, Glyatl2, Mrpl14, Txn1, Tmed7, Lrpprc, Uba3, Clec4f, Apoa1, Brk1, Crb3, Nrep, Acadl, Pbld1, C19h19orf53, Tpm2, Tagln,
Ccdc126, Flna, Rnf128, Hopx, Cct2, Ciao2b, Bdh2, Cope, Rps7-ps20, Ndufa5, Atp5mc1, Calml4, Ibsp, Cox14, Inmt, RGD1565157, Ndufv2, Cmc1, Gchfr, Auh, Ldha, Dph3, Cox7a2l, Hsd17b10, Tagln2,
Hypk, Ostf1, Yrdc, Txndc12, Psme1, Rbm3, UGT1A6, Hexa, Hp, Spp2, Ankrd13c, Arpc1a, Eif4a1, Rps11, Mrpl16, Suclg1, Lypla1

Down-regulated or lower (258):
Ethe1, Fbp1, Hmga2, Mrpl15, Mllt6, Sypl1, Slc3a1, Mgst1, Tns1, Cd63, Fbxw11, Slc22a2, Abhd14b, Zfp469, Plekhb2, Kcna2, Tspan3, Atrnl1, Wbp2, Uso1, Psmd2, Atp6ap2, Stard7, Cltc, Ndufb10,
Slc48a1, Ptpn11, Csde1, Copb2, Atp2b1, Tff3, Nit1, Psmc5, Glod5, Cfl1, Akap17a, Stat3, Agxt2, Ggh, Tceal9, Dusp3, Lrp2, Camk2n1, C17h6orf62-ps1, Mrfap1, Rpl10a, Gclc, Rbm8a, Tmem51, Hk1,
Ip6k1, Smpd1, Rida, Pgap6, Eci3, Slc27a2, Nr2f2, Larp4b, Myh9, Sf3b2, Coa5, Pttg1ip, Tacr1, Psat1, Dio1, Plpp3, Xpo7, Tsen34, Dpp4, Kank1, Adora3, Acss2, Cd74, Uap1l1, Igfbp5,
Plau, Rack1, Cops6, PTHR1, Furin, Trim2, Rab11b, Med25, Mpp1, RT1-Da, Sgta, Cycs, Csrp1, Rad23b, Eps8, Copa, Acta2, Upb1, Vps51, Grn, Mgll, Plcg1, Sdhb, Pck1, Abhd17c,
Fth1, Plpp2, Tsc22d4, Eif4g2, Slc3a2, Retsat, Nfib, Pabir1, Ipmk, Phb2, Sparc, Spp1, Pacsin2, Lypla2, Slc38a2, Fads1, Gars1, Aspg, Dgkg, Apcs, Ca2, Crtap, Srsf5, Tmlhe, Pdia3,
Gatm, Selenop, Zfp36l1, Hadh, Oxa1l, Rbpms2, Lamp1, Rnf10, Haao, Btbd2, Cbs, Fmo1, Canx, Epcam, Uhrf2, Sft2d2, Cndp1, Mbd3, Cnpy3, Fbln5, Hipk1, LOC100125365, Slc4a4, Fam120a, Slc37a4,
Pccb, Cryab, Slc22a12, Tmem176a, Cx3cl1, Cisd3, Acox1, Pgk1, Slc22a18, Dab2ip, Ctdsp1, Gstt3, Trim28, Espn, Ccdc47, Osgin1, Sdcbp, Klf9, Nedd4, Prlr, Kiaa1191, Eif5b-ps1, Tln1, Nipsnap1, Dnpep,
Tcp1, Thada, Tollip, Pecr, Ddx6, Serping1, Bex3, Cyp4a8, Cxxc5, Xylb, Inhbe, Rnf5, C13h1orf115, Wsb2, Akr7a3, Ltbp4, Eef2, Aadat, Perp, Slc25a3, Tubb4b, Palm2akap2, Pcbp1, Rhcg, Nisch,
Ppp2r1b, Acy1, Ak3, Pyroxd2, Acyp1, Anp32e, Copz1, Rab11fip5, Rnpep, Ap2m1, Glul, Rtl8a, Slc25a10, Ctbp1, Slc6a18, Nherf1, Tuba1b, Hp1bp3, Plbd2, Cpq, Myadm, Nlgn2, Hrg, Atp5mc3, Dhtkd1,
Sptbn1, Ndrg1, Etnk1, Cbx6, Slc6a8, Dpys, Mpst, Prkar2a, Taldo1, Hmgn1, Egf, Rnasek, Dcn, Ivns1abp, Slc19a1, Acp5, Wdfy1, Akr1a1, Emc10, Pkig, Fbxw5, Copg1, P4hb, Tsc22d1, Erp29,
Popdc2, Sumo3, Igsf11, Atp5f1d, Slc7a7, Rere, Bckdk, Wdr83os

Gene set: Ethanol-6000 mg/kg in Saline-Rat-Kidney-1d
